Set: LJP005 BT20 3H-withaferin-a-1.11
Species: Homo sapiens
Database: Enrichr library LINCS L1000 Chem Pert
Set type: genes differentially expressed after treatment with a drug or compound
Resource: https://clue.io/

Up-regulated or higher (30):
AGR2, AKAP12, AKR1C1, AKR1C3, BAG3, CHI3L1, CLDN10, DNAJB1, DST, EGR3, FOSL1, HSPA1A, HSPA6, HSPA8, HSPH1, IDS, JMJD6, JUN, MSLN, NKX3-1, PMP22, PTN, QKI, RGS1, RGS2,
SAT1, SERPINA1, SFN, SLC7A11, SOX9

Down-regulated or lower (17):
ABLIM1, ATF5, CAMK2N1, CCND2, CD24, EFEMP1, IGFBP4, IGHM, MMD, PCCB, PEG10, PIK3C2B, PXDN, S100A9, SFRP1, TKTL1, TMEM45A
